# CPC006 SKM1 6H-geldanamycin-10.0

Organism: Homo sapiens
Source: Enrichr library LINCS L1000 Chem Pert
Set type: genes differentially expressed after treatment with a drug or compound
Resource: https://clue.io/

Up-regulated or higher (85):
- ANKRD10 (ankyrin repeat domain 10)
- IL17RC (interleukin 17 receptor C)
- CRTAP (cartilage associated protein)
- ATP6V0E1 (ATPase H+ transporting V0 subunit e1)
- ADH5 (alcohol dehydrogenase 5 (class III), chi polypeptide)
- HSPH1 (heat shock protein family H (Hsp110) member 1)
- ACAN (aggrecan)
- TNK2 (tyrosine kinase non receptor 2)
- AAGAB (alpha and gamma adaptin binding protein)
- HBB (hemoglobin subunit beta)
- CYP2E1 (cytochrome P450 family 2 subfamily E member 1)
- YIPF1 (Yip1 domain family member 1)
- RITA1 (RBPJ interacting and tubulin associated 1)
- CDC14A (cell division cycle 14A)
- CLIP1 (CAP-Gly domain containing linker protein 1)
- APOC1 (apolipoprotein C1)
- DSG2 (desmoglein 2)
- AAK1 (AP2 associated kinase 1)
- MPZL1 (myelin protein zero like 1)
- HSP90B1 (heat shock protein 90 beta family member 1)
- HAX1 (HCLS1 associated protein X-1)
- CDHR1 (cadherin related family member 1)
- DICER1 (dicer 1, ribonuclease III)
- ADARB1 (adenosine deaminase RNA specific B1)
- CTBP2 (C-terminal binding protein 2)
- CASKIN2 (CASK interacting protein 2)
- HUNK (hormonally up-regulated Neu-associated kinase)
- AURKA (aurora kinase A)
- EPN2 (epsin 2)
- NOX4 (NADPH oxidase 4)
- DENND2D (DENN domain containing 2D)
- GRK6 (G protein-coupled receptor kinase 6)
- LOX (lysyl oxidase)
- PDE4DIP (phosphodiesterase 4D interacting protein)
- DKFZP434A062 (uncharacterized LOC26102)
- MELK (maternal embryonic leucine zipper kinase)
- PPIA (peptidylprolyl isomerase A)
- ADD3 (adducin 3)
- LOXL1 (lysyl oxidase like 1)
- CCND2 (cyclin D2)
- KNG1 (kininogen 1)
- CORO1A (coronin 1A)
- CHAC1 (ChaC glutathione specific gamma-glutamylcyclotransferase 1)
- STIMATE (STIM activating enhancer)
- NREP (neuronal regeneration related protein)
- CLEC16A (C-type lectin domain containing 16A)
- AKAP13 (A-kinase anchoring protein 13)
- NR2E3 (nuclear receptor subfamily 2 group E member 3)
- CEP72 (centrosomal protein 72)
- ZNF586 (zinc finger protein 586)
- UCP3 (uncoupling protein 3)
- GUF1 (GTP binding elongation factor GUF1)
- HTR5A (5-hydroxytryptamine receptor 5A)
- DSC2 (desmocollin 2)
- ERLIN1 (ER lipid raft associated 1)
- CNTN1 (contactin 1)
- SMYD3 (SET and MYND domain containing 3)
- DNMT1 (DNA methyltransferase 1)
- PLK1 (polo like kinase 1)
- BSPRY (B-box and SPRY domain containing)
- ANKRA2 (ankyrin repeat family A member 2)
- ABCF2 (ATP binding cassette subfamily F member 2)
- HHLA1 (HHLA1 neighbor of OC90)
- PTGDR (prostaglandin D2 receptor)
- ALG8 (ALG8 alpha-1,3-glucosyltransferase)
- CALU (calumenin)
- ZXDB (zinc finger X-linked duplicated B)
- COL11A2 (collagen type XI alpha 2 chain)
- AKR1C2 (aldo-keto reductase family 1 member C2)
- C5 (complement C5)
- PHGDH (phosphoglycerate dehydrogenase)
- DAPK1 (death associated protein kinase 1)
- TG (thyroglobulin)
- DNMT3L (DNA methyltransferase 3 like)
- ERBIN (erbb2 interacting protein)
- ARSD (arylsulfatase D)
- DNAJC6 (DnaJ heat shock protein family (Hsp40) member C6)
- FPGS (folylpolyglutamate synthase)
- BTN3A3 (butyrophilin subfamily 3 member A3)
- LUM (lumican)
- TBC1D1 (TBC1 domain family member 1)
- PTPRJ (protein tyrosine phosphatase receptor type J)
- PPFIBP2 (PPFIB scaffold protein 2)
- TCF12 (transcription factor 12)
- IGHM (immunoglobulin heavy constant mu)

Down-regulated or lower (89):
- ACOT9 (acyl-CoA thioesterase 9)
- ACRV1 (acrosomal vesicle protein 1)
- ADCK2 (aarF domain containing kinase 2)
- ADGRB3 (adhesion G protein-coupled receptor B3)
- ADRA1A (adrenoceptor alpha 1A)
- ADRB3 (adrenoceptor beta 3)
- AKT2 (AKT serine/threonine kinase 2)
- ANXA2P2 (annexin A2 pseudogene 2)
- AOAH (acyloxyacyl hydrolase)
- ARF1 (ARF GTPase 1)
- ARHGAP28 (Rho GTPase activating protein 28)
- ARPC2 (actin related protein 2/3 complex subunit 2)
- ASPH (aspartate beta-hydroxylase)
- BBS4 (Bardet-Biedl syndrome 4)
- BCLAF1 (BCL2 associated transcription factor 1)
- BDH2 (3-hydroxybutyrate dehydrogenase 2)
- BMP1 (bone morphogenetic protein 1)
- BNIP3 (BCL2 interacting protein 3)
- CDH2 (cadherin 2)
- CENPS (centromere protein S)
- CEP85 (centrosomal protein 85)
- CHAT (choline O-acetyltransferase)
- CMPK1 (cytidine/uridine monophosphate kinase 1)
- COG7 (component of oligomeric golgi complex 7)
- CPNE3 (copine 3)
- CREB3L1 (cAMP responsive element binding protein 3 like 1)
- CXCR5 (C-X-C motif chemokine receptor 5)
- CYP2A7 (cytochrome P450 family 2 subfamily A member 7)
- DCUN1D4 (defective in cullin neddylation 1 domain containing 4)
- DEPDC5 (DEP domain containing 5, GATOR1 subcomplex subunit)
- DICER1 (dicer 1, ribonuclease III)
- DKC1 (dyskerin pseudouridine synthase 1)
- DNAI2 (dynein axonemal intermediate chain 2)
- DNAJC24 (DnaJ heat shock protein family (Hsp40) member C24)
- DNAJC4 (DnaJ heat shock protein family (Hsp40) member C4)
- DPP6 (dipeptidyl peptidase like 6)
- DPYD (dihydropyrimidine dehydrogenase)
- EIF4A1 (eukaryotic translation initiation factor 4A1)
- EIF6 (eukaryotic translation initiation factor 6)
- EPB41L1 (erythrocyte membrane protein band 4.1 like 1)
- EPB41L2 (erythrocyte membrane protein band 4.1 like 2)
- EPO (erythropoietin)
- ERAL1 (Era like 12S mitochondrial rRNA chaperone 1)
- ERG28 (ergosterol biosynthesis 28 homolog)
- ESRRA (estrogen related receptor alpha)
- ETF1 (eukaryotic translation termination factor 1)
- FAM182B (family with sequence similarity 182 member B)
- FOXG1 (forkhead box G1)
- FOXO1 (forkhead box O1)
- GABRA1 (gamma-aminobutyric acid type A receptor subunit alpha1)
- GART (phosphoribosylglycinamide formyltransferase, phosphoribosylglycinamide synthetase, phosphoribosylaminoimidazole synthetase)
- GATA3 (GATA binding protein 3)
- HADHB (hydroxyacyl-CoA dehydrogenase trifunctional multienzyme complex subunit beta)
- HAND2 (heart and neural crest derivatives expressed 2)
- IKBKB (inhibitor of nuclear factor kappa B kinase subunit beta)
- KYAT3 (kynurenine aminotransferase 3)
- LHX1 (LIM homeobox 1)
- MRPL19 (mitochondrial ribosomal protein L19)
- MTERF3 (mitochondrial transcription termination factor 3)
- NIPSNAP1 (nipsnap homolog 1)
- NRAS (NRAS proto-oncogene, GTPase)
- PAIP1 (poly(A) binding protein interacting protein 1)
- PIK3C3 (phosphatidylinositol 3-kinase catalytic subunit type 3)
- POLR1HASP (POLR1H antisense, pseudogene)
- PSMG1 (proteasome assembly chaperone 1)
- SERPINA6 (serpin family A member 6)
- SESN1 (sestrin 1)
- SMNDC1 (survival motor neuron domain containing 1)
- SPEN (spen family transcriptional repressor)
- ST6GAL1 (ST6 beta-galactoside alpha-2,6-sialyltransferase 1)
- TIMM9 (translocase of inner mitochondrial membrane 9)
- TJP1 (tight junction protein 1)
- TNFRSF25 (TNF receptor superfamily member 25)
- URI1 (URI1 prefoldin like chaperone)
- ZNF783 (zinc finger protein 783)
- ZNF787 (zinc finger protein 787)
- ZNF79 (zinc finger protein 79)
- ZNF839 (zinc finger protein 839)
- ZNF84 (zinc finger protein 84)
- ZNHIT2 (zinc finger HIT-type containing 2)
- ZNHIT3 (zinc finger HIT-type containing 3)
- ZNHIT6 (zinc finger HIT-type containing 6)
- ZP2 (zona pellucida glycoprotein 2)
- ZPBP (zona pellucida binding protein)
- ZRSR2 (zinc finger CCCH-type, RNA binding motif and serine/arginine rich 2)
- ZSCAN12 (zinc finger and SCAN domain containing 12)
- ZSCAN16 (zinc finger and SCAN domain containing 16)
- ZYX (zyxin)
- ZZEF1 (zinc finger ZZ-type and EF-hand domain containing 1)
